BRD-A93942655_NCGC00188535-01_A375_6.0_h_10.0_um
Homo sapiens, Harmonizome dataset LINCS L1000 CMAP Signatures of Differentially Expressed Genes for Small Molecules

Set type: small molecule perturbation
Association: gene-small molecule associations by differential expression of gene following small molecule perturbation
Measurement: gene expression by L1000 assay

Increased expression (71):
1060P11.3 ARHGEF2 ATF3 BAG3 BASP1 BCL3 BTG2 CDKN1A CEP15 DDIT3 DDIT4 DNAJB1 DNAJB2 DUSP1 DUSP5 E2F2 EGR1 EGR3 FOS FOSB FOXO4 GADD45B GATA3 H1-2 H2AC8
H2BC12 H2BC12L H2BC8 HES1 HILPDA HMOX1 HSPA1A HSPA2 HSPA5 HSPA6 ID1 ID2 ID3 IER2 IER5 IFRD1 INHBA JMJD6 JUN JUNB KLF10 KLF6 MAFF MOK MYC
NFKBIA NNMT NR4A1 NR4A2 NR4A3 PPP1R15A PTGS2 RGS1 RHOB RYBP SAT1 SIK1 SLC16A4 SLC2A3 SRGN TFAP2A TNFAIP3 UBQLN2 UGDH ZFP36 ZNF274

Decreased expression (17):
- ALDH1A1 (aldehyde dehydrogenase 1 family member A1)
- ALDH2 (aldehyde dehydrogenase 2 family member)
- APP (amyloid beta precursor protein)
- ARHGDIA (Rho GDP dissociation inhibitor alpha)
- CIRBP (cold inducible RNA binding protein)
- COL1A2 (collagen type I alpha 2 chain)
- COL3A1 (collagen type III alpha 1 chain)
- CPE (carboxypeptidase E)
- LYZ (lysozyme)
- MAGEA3 (MAGE family member A3)
- MAGEA6 (MAGE family member A6)
- MMP12 (matrix metallopeptidase 12)
- NSMF (NMDA receptor synaptonuclear signaling and neuronal migration factor)
- RAD23B (RAD23 nucleotide excision repair protein B)
- REG1A (regenerating family member 1 alpha)
- SRSF6 (serine and arginine rich splicing factor 6)
- TSPAN8 (tetraspanin 8)
